Gene list: ALAS2 OE human GSE4619 sample 101
Species: Homo sapiens
Database: Enrichr library Gene Perturbations from GEO
Study: GSE4619
Set type: genes differentially expressed after knockdown, knockout, mutation or overexpression of the named gene
Resource: http://www.ncbi.nlm.nih.gov/geo/

Up-regulated or higher (287):
NMI, UROD, TMEM14C, RPL36A, SH3BGRL, CENPU, BCLAF1, ABRACL, MT-CO3, ACTB, MYL6, GOLGA8H, RPSA, GNG10, AKAP19, TRMT5, SLC40A1, PDCD10, CD69, BCAT1, XK, CETN2, FAM117A, HLA-B, ADI1,
MT-ND4, CKS2, DDX1, SCP2, PGRMC1, USP1, H2BC21, BEX3, ARMCX6, ARL6IP5, MCM2, CAPZA2, FABP5, ACYP1, EIF2AK1, VAMP7, CCL18, CSF2RB, LYPLA1, MT-ND2, AKR1C3, ITM2B, ZWINT, RFK, AIDA,
PCNA, ICAM3, TAGLN2, THOC3, NT5C3A, AGL, CD164, CYFIP1, PRKAR2B, VCL, TMEM230, CREG1, GTF3C6, ATRAID, SERPINE2, CBX1, UBE2E3, COTL1, SPINT2, PTGES3, HMGN3, STARD7, SYPL1, BLOC1S2, F13A1,
PSAP, PRPF19, TOPBP1, RAB6C, TRIAP1, OAZ1, PF4V1, JUN, HMOX1, TCEAL4, MMADHC, SET, CD63, CRBN, NDUFS5, H2BC7, LOC100507025, BEX1, TALDO1, SMIM19, HIGD1A, GLYR1, GNG11, VAMP8, FHL2,
MMD, SOD1, POLR2G, XPO1, NRIP1, DSTN, TMEM50A, NIPSNAP2, SPINK2, DCTPP1, ARPC1B, RNF11, VBP1, CCL5, TBPL1, PLA2G7, NCOA4, IARS1, MT-CO1, NAE1, ARHGDIB, MT-ATP6, RBX1, CLEC2B, B2M,
VCAM1, IGK, SNX6, PF4, GGTA1P, H3C10, MEST, RSL24D1, PIM1, ITGAE, COXFA4, RBBP7, NUP107, CFL1, NCOA7, TOMM6, CDK2AP1, NET1, HMGN2, TSPAN13, H2AC19, ITM2A, H3P6, HSPA5, TMEM140,
HLA-A, PSMA4, H2BC12, IGHG2, RUFY1, FTL, HMGN1, CLEC1B, BCAS2, PDLIM1, FANCL, LIMS1, DYNLT3, SRP14, H4C5, LGALSL, H3-3B, MSN, RAN, RAB11A, IFITM2, PTPRO, RAP1B, SELENOP, FCER1A,
HBG2, BTBD1, NOL11, ETFA, AP1S2, RUMY4, CAP1, SMS, CNRIP1, CTSA, RPS19, ARPC2, ACTR10, RGS18, ORC6, RAD51AP1, TMSB4X, ARHGEF6, NCK2, NCF4, DAD1, TXNIP, GTF3A, TMED9, GGCT,
PPBP, SRP9, TPST2, RPS16P5, PPP1CC, TUBB1, CCNG1, ODC1, ATP6V1A, UBC, MCUR1, LAMTOR1, PCLAF, YWHAQ, RPS26, SNRPG, EPSTI1, HSP90AA1, STOM, ACRBP, PTP4A2, NPTN, MTPN, CYTL1, NPM1,
TXNDC5, MT-ND3, SNX3, MRPS23, IFITM3, UQCRH, GTSF1, IGKC, BMI1, LAMP1, MINPP1, H2AC6, LIPA, TRBV27, PSTPIP2, LOC100133660, NARS1, DUT, NOC3L, CD5L, ANP32E, MT-ND6, MLLT11, COMMD7, COPS2,
ENOPH1, NDUFA12, ANXA4, CCT6A3P, HBB, PMAIP1, YBX1, DCAF6, PSMC6, HPGDS, ACTR3, PROK2, IGLC7, ATP1B1, ELOVL7, OST4, COMMD3, MORF4L1, PTTG1IP, GPX1, PRKACB, H2BC5, LAPTM4B, PTGS1, RPS27L,
HBD, MFSD1, IFITM1, SUMO3, GTF2H2C, TCEA1, UBA2, HLA-C, MT-CO2, ZNF711, MYB, STRADB

Down-regulated or lower (313):
KPNA2, RPL31, RPL14, TMEM258, ANKRD36B, MEF2C, RRM2, TAF7, EIF3G, IGLL1, TRIM73, CD99, PPIF, SYNE3, EIF3E, LAPTM5, BIRC2, RPL30, ELANE, RGS1, RPL22L1, TUBB4B, PTGS2, BTF3, SKP1,
EIF3L, QARS, FTH1P5, KARS1, ZFP36L2, KLF10, HLA-DRB5, ARRDC2, PAN3, G0S2, RPL32, HLA-DPA1, NACA, ANXA2, NBPF15, WDR45B, BHLHE40, EEF1G, RPS5, RPL35, TPT1, EIF3K, RPS2, UQCRC2, TM2D3,
RPS28, ACTG1, YTHDF3, DNTT, SRSF9, SAMHD1, PSME1, RPL13, RPL6, AP3S1, CCL20, AREG, HARS1, SLC25A3, CFD, CHST15, RPLP0P6, TAF1D, RPL17, PIM3, RPL3, RACK1, IRF2BPL, EDEM1, MPO,
EPB41L4A-AS1, CTSG, TUBA1A, LYZ, MYADM, IFI30, GPR183, CLC, SLC25A6, CXXC5, SARAF, NR4A2, RPL7A, CD81, HSPA1B, MCEMP1, P2RY14, S100A8, ATP5F1B, TIPARP, RILPL2, RPL34, EIF2A, RPL24, PARK7,
SRP19, ADA, ATF4, EIF3F, ALG2, MAFB, FOS, KLF4, HLA-DRB1, CHSY1, TMA7, TUBA1C, RPL19, CAT, UHRF1, RPL41, SLC20A1, PTTG1, TBCA, MAT2A, CXCL3, IRF8, RPL36, GNL2, IL1B,
ZBTB21, RPL23A, PDE4B, RPLP2, EIF4A1, MAFF, CCT2, TNFAIP3, EIF3D, RPL12, EGR3, SPARCL1, CCL3, DUSP2, COX7A2L, CDCA7L, SRGN, PSME2, CCNH, CD53, HSPA1A, NEAT1, TCF4, FTH1, MRFAP1,
VPREB1, SLC7A5, GADD45B, BTAF1, UFC1, HNRNPA1, RPS17, GDI2, PSMB9, MALAT1, TP53INP1, EEF1A1, RAB13, LOC100510649, CD83, LOC100508591, PPIB, IER3, MS4A3, SELENOK, RPS27, NR4A3, PLAUR, HLA-DRB3, LOC100507328,
ETF1, SNHG1, FAU, PABPC1, RPS8, CXCL8, SRSF7, GLA, HNRNPA2B1, EIF4B, RPLP1, NDUFS6, PABPC3, CEBPB, RNASE2, SIK1, RGCC, DDX46, SLC25A5, CHD1, PSMA6, RGS2, EGR1, CD55, CXCR4,
ID2, EIF4A3, ATF3, TOB1, HLA-DRA, BTG1, TENT4A, RPS21, RPL13A, UBA52, HERPUD1, FAM161B, KMT2E, RPL11, RPL5, APEX1, ARL5B, RELL1, EEF2, RPS13, RPL10A, MAP3K8, PAG1, ACSL1, SNRPB,
GCH1, RPL10, HSPA8, NR3C1, METRNL, NOP53, DDIT4, RPL22, PFKFB3, SACM1L, RPL29, RASD1, SRSF2, CREM, EIF4H, YWHAG, MACROH2A1, HNRNPAB, EEF1B2, GLRX, SERPINB2, GABARAPL3, GAPDH, RABGGTB, RPS16,
MKNK2, BCL2A1, RPS9, ATP5MG, TMEM135, MCL1, GNA13, DDX5, SGK1, RPLP0, RPS3, CD24, LDHA, HNRNPA1P10, PRMT9, NAMPT, RPL36AL, RPS12, CCL4, RANBP2, C1QBP, VIM, RPL13AP6, JOSD1, FOSB,
RPS14P3, LGALS1, RPL4, RCSD1, PPIA, DNAJA1, HNRNPH1, MIR23AHG, RPL28, COPB1, RPL7, IER2, CXCL2, ZNF331, SNHG6, XIST, PNP, TOP2B, NFKBIZ, CSTA, ZFP36, ETV3, SLC38A2, BABAM2-AS1, EEF1D,
SLC2A3, DDX17, LYSMD3, HINT1, NFKBIA, GOLPH3, RPS18, IMPDH2, RPS6, FAM13B, RPS14, ZNG1A, LOC100506728
